Perturbed factor: Mbd2 (DataSet_11_076)
Species: Mus musculus
Database: KnockTF
Method: differential expression after knockdown or knockout of a transcription factor or cofactor; direction is not given

Most changed genes, in the source's order (200):
Cpa3, H2-Q2, Xist, Naip5, Hhex, Ifitm2, Gzmb, Ctla2b, Cd93, Pdgfrb, Ctla2a, Tgfb2, Lmcd1, Nkg7, Pof1b, Cd8b1, Ptcra, Nfe2, Afap1l1, Serpinb6b, Lyl1, Ddx3y, Fbp1, F2r, Gem,
Eif2s3y, Rab4a, Khdc1a, Il18r1, Slc36a4, Ubqln3, Angpt1, Lgals7, Samsn1, Arhgap6, Tmem176b, Serpine2, Dsp, Gm266, Col18a1, Cyb561, Stat4, Clec4e, Adamts9, Dnajc6, Mpzl2, Erg, Rbms1, Armcx4, Slc15a2,
Slc30a4, Zfp711, Spsb4, Nrgn, Tsc22d1, Ptgir, Laptm4b, Kit, Gcsam, Cttn, Plscr2, Vav3, Klrd1, Iigp1, Kcnn2, Reep1, Lmo2, Upk1b, Fgf3, Mbd2, Hey1, Ccnd2, Plscr1, B4galt4, Bst1,
Ctsl, Gmpr, Camk2a, Hbb-y, Rgcc, Cd8a, Akr1c13, Acyp2, Xdh, Slc25a24, Uaca, Nrp1, Gpr25, Cd2, Arsi, Tmem176a, Oasl2, Slc7a8, BC028528, Atp8b4, Blk, Usp18, Scel, Ccr9, Ahi1,
Tceal1, D430041D05Rik, Neurl3, Flt1, Tesc, Ubqlnl, E330020D12Rik, Nucb2, Sox13, Mchr1, Fam167a, Hdc, Myzap, Reln, 1700042O10Rik, Ppic, Myo5a, Ly6d, Tes, Zfp783, Tns3, Gbp6, Morc1, Chchd6, Wif1,
Vwce, P2rx7, Thsd4, Ryr2, Fabp5, Shank3, Rpl3l, Kifap3, Slc25a45, Dst, Cd44, Naip2, Arhgap5, Cdc14b, Ina, Muc13, Frmd4a, Basp1, Bach2, Slc18a2, Abtb3, Cst7, Sdc4, Ccdc149, Exoc3l4,
Hsd17b11, Ada, Ehhadh, Tnfsf10, Hycc1, Nsg2, Tbc1d19, Alox5ap, Ctnna1, Fmnl2, Perp, Cd163, Parp8, Tmem40, Tcf4, Rnf130, Chn2, Mn1, Cables1, Itih5, Dkkl1, Igfbp4, Tbc1d4, Camk1d, Gbp2,
Klk8, Rbpms, Nlrc5, Gpr18, Ifitm3, Plekha7, Clvs1, Irak1bp1, Tnfsf4, Sytl2, S100a10, Soat2, Slc41a3, Gm4371, Thbd, Ms4a4b, Tshz2, Sema4a, Adamtsl3, Clec4d, Pcolce2, Kdm5d, Gm15708, Tgfbr3, Rtp4
